Organism: Homo sapiens
Source: Enrichr library LINCS L1000 Chem Pert
Set type: genes differentially expressed after treatment with a drug or compound
Resource: https://clue.io/

Up-regulated or higher (152):
CEP72 HADHA FLII KCNF1 RENBP ARHGAP28 GNAQ AMPD3 STK10 NRG1 TAF7L F7 ISOC1 RELB CACNA1D MAP3K4 ENSA CCKBR CALCRL C1orf35 BPESC1 CNOT8 NAXD MAPKBP1 H2AX
PTGES CCR1 ERG ATN1 MPIG6B CLTB NRF1 DNASE1L3 COL1A1 GHR ZPBP CUL4B CCDC144A ALAS1 COL18A1 OGDH IGHA1 DNAH3 PAGR1 BNIP3 PDS5A MLLT11 ALAD ABRAXAS2 ZNF91
ACOX1 C5 GNB5 CNOT3 CCHCR1 CREG1 ALDOB CD163 GOLGA1 CYP51A1 FCAR FBXO24 ATF4 CA5BP1 FAH RETREG2 CAMK2B ARFGEF1 IFI44L IL22RA1 CASQ2 CD164 FOSL2 DHRS12 HMOX2
ACKR4 HFE ACOX3 ADD3 MAGEB2 VCAM1 AHCYL2 CXCL3 ITIH3 CCNA1 CDK16 CS CA12 CWH43 RAB31 CEP68 CDKN2A RAB3GAP2 GNAI2 EPOR APBB2 BAX PIMREG ZC3H7B C9ORF38
ENGASE ITSN1 MIA2 CRISP1 DNMT3L ANKRA2 GTF2H3 P4HTM ZNF839 ANXA7 BBIP1 PDE4A HAB1 C2orf72 ABL1 PLS1 ARHGAP35 FGA BMP3 FYN ATP6V0A2 AKR1C2 NUDCD3 MCOLN1 NPM1
BABAM2 DAPK1 CTSB DDX42 CSAD MELK NOTCH1 CCND3 GNAI3 ATXN2L COPS8 ALDH7A1 CD2BP2 AR RAB11FIP2 CCNA2 ALOX15 CD1B EIF2D CHRDL1 TEDC2 CACNA1F CLU GRK6 CYP2E1
APOE TM9SF3

Down-regulated or lower (130):
- AASDHPPT (aminoadipate-semialdehyde dehydrogenase-phosphopantetheinyl transferase)
- ACSBG1 (acyl-CoA synthetase bubblegum family member 1)
- ACTR5 (actin related protein 5)
- ADAM11 (ADAM metallopeptidase domain 11)
- ADAM12 (ADAM metallopeptidase domain 12)
- ADM (adrenomedullin)
- ADSL (adenylosuccinate lyase)
- AGER (advanced glycosylation end-product specific receptor)
- AGK (acylglycerol kinase)
- AHR (aryl hydrocarbon receptor)
- AIMP2 (aminoacyl tRNA synthetase complex interacting multifunctional protein 2)
- AKTIP (AKT interacting protein)
- ALDOB (aldolase, fructose-bisphosphate B)
- ALX3 (ALX homeobox 3)
- ANKRD12 (ankyrin repeat domain 12)
- APBB2 (amyloid beta precursor protein binding family B member 2)
- APOB (apolipoprotein B)
- APOBEC3G (apolipoprotein B mRNA editing enzyme catalytic subunit 3G)
- ARHGAP25 (Rho GTPase activating protein 25)
- ARHGAP32 (Rho GTPase activating protein 32)
- ARHGEF17 (Rho guanine nucleotide exchange factor 17)
- ARID5B (AT-rich interaction domain 5B)
- ASPN (asporin)
- ATP5PO (ATP synthase peripheral stalk subunit OSCP)
- ATP6V1C1 (ATPase H+ transporting V1 subunit C1)
- B3GALT1 (beta-1,3-galactosyltransferase 1)
- BAHCC1 (BAH domain and coiled-coil containing 1)
- BBIP1 (BBSome interacting protein 1)
- BHLHE40 (basic helix-loop-helix family member e40)
- BIN1 (bridging integrator 1)
- BMP4 (bone morphogenetic protein 4)
- BMP6 (bone morphogenetic protein 6)
- BMP7 (bone morphogenetic protein 7)
- BNC2 (basonuclin zinc finger protein 2)
- CALY (calcyon neuron specific vesicular protein)
- CASKIN2 (CASK interacting protein 2)
- CASP10 (caspase 10)
- CCDC88A (coiled-coil and HOOK domain protein 88A)
- CD207 (CD207 molecule)
- CD81 (CD81 molecule)
- CDHR1 (cadherin related family member 1)
- CDK5RAP3 (CDK5 regulatory subunit associated protein 3)
- CDKN1C (cyclin dependent kinase inhibitor 1C)
- CGGBP1 (CGG triplet repeat binding protein 1)
- CHD3 (chromodomain helicase DNA binding protein 3)
- CHP2 (calcineurin like EF-hand protein 2)
- CLN3 (CLN3 lysosomal/endosomal transmembrane protein, battenin)
- CLN8 (CLN8 transmembrane ER and ERGIC protein)
- CMAS (cytidine monophosphate N-acetylneuraminic acid synthetase)
- COPZ1 (coat protein complex I subunit zeta 1)
- CRBN (cereblon)
- CREB1 (cAMP responsive element binding protein 1)
- CREBBP (CREB binding lysine acetyltransferase)
- CRHR2 (corticotropin releasing hormone receptor 2)
- CROCC (ciliary rootlet coiled-coil, rootletin)
- CYSLTR2 (cysteinyl leukotriene receptor 2)
- CYTH1 (cytohesin 1)
- DDX3X (DEAD-box helicase 3 X-linked)
- DIAPH1 (diaphanous related formin 1)
- DMAC2L (distal membrane arm assembly component 2 like)
- DNAH17 (dynein axonemal heavy chain 17)
- DNAJC4 (DnaJ heat shock protein family (Hsp40) member C4)
- DOCK6 (dedicator of cytokinesis 6)
- DSP (desmoplakin)
- ECHDC1 (ethylmalonyl-CoA decarboxylase 1)
- EHD1 (EH domain containing 1)
- EIF1AX (eukaryotic translation initiation factor 1A X-linked)
- ELK4 (ETS transcription factor ELK4)
- ENOPH1 (enolase-phosphatase 1)
- EP300 (EP300 lysine acetyltransferase)
- ERAP1 (endoplasmic reticulum aminopeptidase 1)
- ERGIC3 (ERGIC and golgi 3)
- ERLIN1 (ER lipid raft associated 1)
- FAM149B1 (family with sequence similarity 149 member B1)
- FBXO11 (F-box protein 11)
- FDFT1 (farnesyl-diphosphate farnesyltransferase 1)
- FHL1 (four and a half LIM domains 1)
- FRMPD4 (FERM and PDZ domain containing 4)
- GABRR2 (gamma-aminobutyric acid type A receptor subunit rho2)
- GAPDH (glyceraldehyde-3-phosphate dehydrogenase)
- GNAZ (G protein subunit alpha z)
- H3C8 (H3 clustered histone 8)
- HEG1 (heart development protein with EGF like domains 1)
- HIP1R (huntingtin interacting protein 1 related)
- HLA-DMA (major histocompatibility complex, class II, DM alpha)
- HLA-DRA (major histocompatibility complex, class II, DR alpha)
- HSPA13 (heat shock protein family A (Hsp70) member 13)
- ITCH (itchy E3 ubiquitin protein ligase)
- JMJD6 (jumonji domain containing 6, arginine demethylase and lysine hydroxylase)
- KBTBD2 (kelch repeat and BTB domain containing 2)
- KCND3 (potassium voltage-gated channel subfamily D member 3)
- KDELR2 (KDEL endoplasmic reticulum protein retention receptor 2)
- KPNB1 (karyopherin subunit beta 1)
- LAX1 (lymphocyte transmembrane adaptor 1)
- LDB3 (LIM domain binding 3)
- LINC01565 (long independently transcribed non-coding RNA 1565)
- LOC100170939
- LPGAT1 (lysophosphatidylglycerol acyltransferase 1)
- MAPKAPK2 (MAPK activated protein kinase 2)
- METTL4 (methyltransferase 4, N6-adenosine)
- MMP16 (matrix metallopeptidase 16)
- MPP3 (MAGUK p55 scaffold protein 3)
- MRPL20 (mitochondrial ribosomal protein L20)
- MST1R (macrophage stimulating 1 receptor)
- MTCL1 (microtubule crosslinking factor 1)
- NMT1 (N-myristoyltransferase 1)
- NOC2L (NOC2 like nucleolar associated transcriptional repressor)
- NOP56 (NOP56 ribonucleoprotein)
- NOSIP (nitric oxide synthase interacting protein)
- NR3C1 (nuclear receptor subfamily 3 group C member 1)
- OGT (O-linked N-acetylglucosamine (GlcNAc) transferase)
- OR7C1 (olfactory receptor family 7 subfamily C member 1)
- PREPL (prolyl endopeptidase like)
- PRL (prolactin)
- PRR15L (proline rich 15 like)
- RAC2 (Rac family small GTPase 2)
- RFX5 (regulatory factor X5)
- RPAP1 (RNA polymerase II associated protein 1)
- SH3BP5 (SH3 domain binding protein 5)
- SMNDC1 (survival motor neuron domain containing 1)
- TBC1D1 (TBC1 domain family member 1)
- TMCO1 (transmembrane and coiled-coil domains 1)
- TMEM258 (transmembrane protein 258)
- TSKU (tsukushi, small leucine rich proteoglycan)
- TSPAN4 (tetraspanin 4)
- USP14 (ubiquitin specific peptidase 14)
- WDR83OS (WD repeat domain 83 opposite strand)
- XBP1 (X-box binding protein 1)
- ZNF148 (zinc finger protein 148)
- ZNF365 (zinc finger protein 365)

Gene list: CPC017 A549 6H-thm-i-94-10.0
